AMN 082
Homo sapiens, Harmonizome dataset DeepCoverMOA Drug Mechanisms of Action

Link: https://pubchem.ncbi.nlm.nih.gov/compound/1894361
Set type: drug perturbation
Association: gene-small molecule associations by differential expression of gene following small molecule perturbation
Measurement: protein expression by mass spectrometry

High expression (100):
SAXO6, TOB2, ABHD2, MT1X, PREX1, SUMO2, KLHDC10, VAV1, RPS14, RPS28, H2BC20P, RPL36A, IFITM3, WWOX, YBX3, KLHL23, KMT2B, PRDX1, DCAF10, RPP21, ACTN1, LRP4, HAUS7, HNRNPC, RPL32,
DOCK4, RPL7, ANXA2, MPP1, SNX25, KMT2C, RPL13, BORCS6, HAPLN3, RPS15, PGK1, RPS9, TSPAN3, ARL6IP6, ELF1, OPA3, H2AZ1, CDK10, FTL, TTLL4, GEMIN7, MT2A, LAMA3, MTSS2, RPL15,
CYP24A1, NOTCH3, PCBP3, GLRX, NFYB, PRELID1, SYN1, CAMKK2, SERBP1, TMBIM6, L1RE1, DNM1, CKM, GRN, GAPDH, MT1L, PTTG1IP, FTH1, ARHGEF4, DPY30, VCAN, SLC17A5, GOLGA4, RPS11, HMGB1,
FBXW4, TUBA1A, RPL18A, RPL29, CUX1, C1QBP, SLC38A2, MT1E, TMEM98, UST, CBARP, HMGCR, TBCA, ARHGEF35, HMGN1, HSBP1, LIX1L, TOMM34, RAB27A, DNASE2, APOBEC3G, CCDC9B, CD58, HNRNPU, APOB

Low expression (99):
- PIP (prolactin induced protein)
- TSPAN14 (tetraspanin 14)
- VCPKMT (valosin containing protein lysine methyltransferase)
- TSPAN5 (tetraspanin 5)
- AZGP1 (alpha-2-glycoprotein 1, zinc-binding)
- TMEM143 (transmembrane protein 143)
- SMPD1 (sphingomyelin phosphodiesterase 1)
- GVINP1 (GTPase, very large interferon inducible pseudogene 1)
- FAN1 (FANCD2 and FANCI associated nuclease 1)
- PLSCR1 (phospholipid scramblase 1)
- HLA-E (major histocompatibility complex, class I, E)
- ASAH1 (N-acylsphingosine amidohydrolase 1)
- ISCA2 (iron-sulfur cluster assembly 2)
- GUCD1 (guanylyl cyclase domain containing 1)
- SLC16A6 (solute carrier family 16 member 6)
- MIPOL1 (mirror-image polydactyly 1)
- ACTBL2 (actin beta like 2)
- NF1 (neurofibromin 1)
- GRAMD4 (GRAM domain containing 4)
- LYRM1 (LYR motif containing 1)
- TRIM9 (tripartite motif containing 9)
- STARD4 (StAR related lipid transfer domain containing 4)
- FOXM1 (forkhead box M1)
- SLC39A4 (solute carrier family 39 member 4)
- SLC30A3 (solute carrier family 30 member 3)
- FBXO44 (F-box protein 44)
- LIPT1 (lipoyltransferase 1)
- COX10 (cytochrome c oxidase assembly factor heme A:farnesyltransferase COX10)
- F2R (coagulation factor II thrombin receptor)
- SLC12A8 (solute carrier family 12 member 8)
- C6orf141 (chromosome 6 open reading frame 141)
- SLC35F2 (solute carrier family 35 member F2)
- ZNF776 (zinc finger protein 776)
- TMEM231 (transmembrane protein 231)
- GALNT4 (polypeptide N-acetylgalactosaminyltransferase 4)
- OTC (ornithine transcarbamylase)
- SLC43A2 (solute carrier family 43 member 2)
- JMJD4 (jumonji domain containing 4)
- ZC3HAV1 (zinc finger CCCH-type containing, antiviral 1)
- DUSP7 (dual specificity phosphatase 7)
- NEU1 (neuraminidase 1)
- ARSK (arylsulfatase family member K)
- JAK3 (Janus kinase 3)
- MED29 (mediator complex subunit 29)
- SPATA33 (spermatogenesis associated 33)
- NDFIP1 (Nedd4 family interacting protein 1)
- CCPG1 (cell cycle progression 1)
- ARHGAP22 (Rho GTPase activating protein 22)
- ENTREP3 (endosomal transmembrane epsin interactor 3)
- UNC13A (unc-13 homolog A)
- NAP1L1 (nucleosome assembly protein 1 like 1)
- ZBTB49 (zinc finger and BTB domain containing 49)
- DNASE1L1 (deoxyribonuclease 1 like 1)
- MIGA2 (mitoguardin 2)
- PABPC1 (poly(A) binding protein cytoplasmic 1)
- TMC4 (transmembrane channel like 4)
- SLC25A21 (solute carrier family 25 member 21)
- ZFP30 (ZFP30 zinc finger protein)
- SPPL2B (signal peptide peptidase like 2B)
- GALNT14 (polypeptide N-acetylgalactosaminyltransferase 14)
- HLA-F (major histocompatibility complex, class I, F)
- ARL16 (ARF like GTPase 16)
- TROAP (trophinin associated protein)
- FZD1 (frizzled class receptor 1)
- CPE (carboxypeptidase E)
- ZNF142 (zinc finger protein 142)
- SLC39A8 (solute carrier family 39 member 8)
- TRAF4 (TNF receptor associated factor 4)
- EGR1 (early growth response 1)
- FOXRED2 (FAD dependent oxidoreductase domain containing 2)
- PCNX1 (pecanex 1)
- PCLAF (PCNA clamp associated factor)
- SDHAF3 (succinate dehydrogenase complex assembly factor 3)
- NAAA (N-acylethanolamine acid amidase)
- METTL4 (methyltransferase 4, N6-adenosine)
- RAB24 (RAB24, member RAS oncogene family)
- CCAR2 (cell cycle and apoptosis regulator 2)
- VMA22 (vacuolar ATPase assembly factor VMA22)
- KIAA1586 (KIAA1586)
- TRMO (tRNA methyltransferase O)
- ELOF1 (elongation factor 1)
- ANKLE1 (ankyrin repeat and LEM domain containing 1)
- PLIN2 (perilipin 2)
- CEBPA (CCAAT enhancer binding protein alpha)
- TLL2 (tolloid like 2)
- DST (dystonin)
- FAM8A1 (family with sequence similarity 8 member A1)
- PDSS1 (decaprenyl diphosphate synthase subunit 1)
- LMLN (leishmanolysin like peptidase)
- TMEM175 (transmembrane protein 175)
- MTRF1L (mitochondrial translation release factor 1 like)
- AP4S1 (adaptor related protein complex 4 subunit sigma 1)
- ERBB3 (erb-b2 receptor tyrosine kinase 3)
- GMCL2 (germ cell-less 2, spermatogenesis associated)
- ELAPOR2 (endosome-lysosome associated apoptosis and autophagy regulator family member 2)
- COQ10B (coenzyme Q10B)
- ERVK3-1 (endogenous retrovirus group K3 member 1)
- GPCPD1 (glycerophosphocholine phosphodiesterase 1)
- FMNL1 (formin like 1)
